Organism: Homo sapiens
Source: Enrichr library HDSigDB Human 2021
Set type: gene signatures collected for Huntington's disease research
Resource: https://www.hdinhd.org/

Genes (174):
PPP1R1C, MLF1, DNAJB5, ACOT1, CAB39, MYOZ3, EIF3L, ACSF2, GADL1, GAS2, KPNA3, FITM1, GPD1L, TYRP1, PWWP3B, CLCN3, LGR5, COLQ, CENPO, PHKG1, HSPA2, ROPN1B, NKAIN1, OR4M2B, PHTF2,
HSPB2, RHOBTB1, ACOT2, SIM1, SLC44A5, SLC2A12, OR1M1, H1-6, MRPL23, OR52N2, ESR1, CIPC, COL4A3, SCN7A, MSS51, AMY2B, RSPO3, ROPN1, ZYG11B, AQP4, CERKL, SF3A3, ABCB4, DLK1, MRPL40,
PYROXD1, STYX, NSUN5P2, SGCA, TET1, AMPD1, NOP10, PPM1J, CYP4A11, NEDD1, PPP1R36, GAMT, AMY2A, MPP7, FAM220BP, TMEM108, OR6F1, WBP1L, RXRG, MAPKAPK3, OXNAD1, ARRDC2, PPOX, USP38, NEO1,
PAX3, GRB10, SYNJ2BP, NIPAL1, RASL10B, SOX6, PFKFB1, DVL1P1, CEP85L, GPD2, TCP11L2, KIF1B, SEMA3C, MSTN, OR4M2, JPH1, TRIB1, LMOD3, OR4M1, MS4A4E, LRRN1, DNAH11, H1-2, CCDC62, FAM220A,
RIPOR2, SEMA6D, PRRG1, SPAG17, KCNQ5, OSBPL6, ASB18, SIM2, GALNTL6, SATB1, SCN2B, TENT5C, CDH2, BARD1, NEK10, SIX1, AMY1A, AGBL1, UNC13B, ZBTB44, BHLHE41, PEX5L, BOLL, TXLNB, NEDD4,
RCBTB1, SON, NREP, PPP1R3A, NRG4, TECRL, CACNA2D1, PRKCQ, FOXP2, PEBP4, CXADR, PSMB6, CHGB, NSUN5, BACH2, PKP2, TRIM63, AMY1C, RAB10, PDP1, LGALSL, SPX, IKZF2, AMY1B, ROCK2,
CYP4A22, PRSS2, DVL1, PRSS3, HFM1, FSD1L, GAB1, ASB8, ART3, PRSS1, TNKS2, HCN1, GUCY1B2, CXXC4, PRSS3P2, COL4A5, PREPL, COL4A4, MS4A4A, RASGRP3, SOS2, CD38, ALPK2, AGMAT

Set: Genes Up-Regulated In Myotonic Dystrophy 2 Vs Non-Myotonic Dystrophy Markers In Human Skeletal Muscle GSE48828
Study: GSE48828
